AC-49-NG46_0.01uM
Homo sapiens, Harmonizome dataset NIBR DRUG-seq U2OS MoA Box Gene Expression Profiles

Dose=0.01uM, Lonapalene, Lipoxygenase Inhibitors targeting ALOX5 (Novartis, 56237)

Link: https://pubchem.ncbi.nlm.nih.gov/compound/56237
Set type: drug perturbation
Association: gene-drug perturbation associations by differential expression of gene following drug perturbation
Measurement: gene expression by RNA-seq

Increased expression (30):
UBA52, C19orf33, FAU, RPS11, OST4, APRT, RPS19, RPL36, MYL2, NDUFA11, LGALS1, RPS15, CRYAB, RPL18A, PTPMT1, KLRC3, RPL28, POPDC2, TIMM8B, RPS5, RPLP2, RPL38, CST3, RPS9, KRT81,
UQCR11, COX8A, RPS16, MRPL52, PPDPF

Decreased expression (25):
- ACOT2 (acyl-CoA thioesterase 2)
- CTXN1 (cortexin 1)
- LUC7L (LUC7 like)
- MEAF6 (MYST/Esa1 associated factor 6)
- NADK (NAD kinase)
- ACBD6 (acyl-CoA binding domain containing 6)
- RBM15B (RNA binding motif protein 15B)
- URI1 (URI1 prefoldin like chaperone)
- HSPA5 (heat shock protein family A (Hsp70) member 5)
- PHKG2 (phosphorylase kinase catalytic subunit gamma 2)
- SRSF2 (serine and arginine rich splicing factor 2)
- NFKBIA (NFKB inhibitor alpha)
- SFPQ (splicing factor proline and glutamine rich)
- USP5 (ubiquitin specific peptidase 5)
- KPNB1 (karyopherin subunit beta 1)
- MPP2 (MAGUK p55 scaffold protein 2)
- ZMPSTE24 (zinc metallopeptidase STE24)
- DHRS2 (dehydrogenase/reductase 2)
- STK25 (serine/threonine kinase 25)
- MAP1S (microtubule associated protein 1S)
- TP53BP1 (tumor protein p53 binding protein 1)
- MIMS1 (mitochondrial inner membrane structural 1)
- LIF (LIF interleukin 6 family cytokine)
- LETM1 (leucine zipper and EF-hand containing transmembrane protein 1)
- TPX2 (TPX2 microtubule nucleation factor)
